CPC003 HA1E 6H-brl 37344, sodium salt-10.0
Homo sapiens, Enrichr library LINCS L1000 Chem Pert

Set type: genes differentially expressed after treatment with a drug or compound
Resource: https://clue.io/

Up-regulated or higher (96):
ABCA1 ABCB6 ACD ADCYAP1 ANGPT2 APAF1 APOF ARL3 ASAP2 ASMTL ATP6V0E1 B9D1 BMP7 BNIP3 BRD3OS C2CD2L CALY CAMK4 CAPG CARD8 CDC14B CDH3 CEP104 CEP76 CHCHD7
CLCNKB CLIP1 COX7A2 CPD CRB1 CYP2E1 DOCK9 DRD1 DUSP7 ENDOU ENPP1 EPHB1 ETF1 HECW1 HHLA1 HMBS HYAL4 IFT122 IFT81 IL12A IL16 INO80B INTS9 IREB2 ITCH
ITPR1 KCNMA1 KCNS3 KRT4 L1CAM LHCGR LINC00472 LMX1B MPZL1 NFIB NFKBIA NPDC1 NPEPL1 NPHP4 NR4A2 OGT OSBPL7 PI3 PKLR PLPBP PLXNB2 PPIC PPP2R5A PSG3 PTMA
PUS7L REEP4 RFX1 RNH1 RPA1 RRAGA RREB1 SERPINA6 TAPBPL TCEAL4 TCF3 TGM2 TJAP1 TPI1 TRAPPC3 TXNRD1 UBR7 WNT7A WSB2 ZNF493 ZNF821

Down-regulated or lower (95):
- CCL5 (C-C motif chemokine ligand 5)
- PLEKHJ1 (pleckstrin homology domain containing J1)
- RRN3 (RNA polymerase I transcription factor RRN3)
- DYRK1B (dual specificity tyrosine phosphorylation regulated kinase 1B)
- BRD4 (bromodomain containing 4)
- GLP2R (glucagon like peptide 2 receptor)
- ADCY2 (adenylate cyclase 2)
- DHRS2 (dehydrogenase/reductase 2)
- HSD17B12 (hydroxysteroid 17-beta dehydrogenase 12)
- DCPS (decapping enzyme, scavenger)
- PUM2 (pumilio RNA binding family member 2)
- HLA-DMA (major histocompatibility complex, class II, DM alpha)
- AP1M2 (adaptor related protein complex 1 subunit mu 2)
- DPYSL3 (dihydropyrimidinase like 3)
- DNAH3 (dynein axonemal heavy chain 3)
- CANX (calnexin)
- LYRM1 (LYR motif containing 1)
- GUCY1B1 (guanylate cyclase 1 soluble subunit beta 1)
- COPS7A (COP9 signalosome subunit 7A)
- ADRB3 (adrenoceptor beta 3)
- LOC400084
- EBF2 (EBF transcription factor 2)
- GTF2H3 (general transcription factor IIH subunit 3)
- ADAM17 (ADAM metallopeptidase domain 17)
- BEND5 (BEN domain containing 5)
- ABCC6 (ATP binding cassette subfamily C member 6)
- CPS1-IT1 (CPS1 intronic transcript 1)
- KAT6A (lysine acetyltransferase 6A)
- DUSP10 (dual specificity phosphatase 10)
- COASY (Coenzyme A synthase)
- NCK2 (NCK adaptor protein 2)
- SUGCT (succinyl-CoA:glutarate-CoA transferase)
- B4GALT7 (beta-1,4-galactosyltransferase 7)
- BCLAF1 (BCL2 associated transcription factor 1)
- NR0B1 (nuclear receptor subfamily 0 group B member 1)
- BLOC1S1 (biogenesis of lysosomal organelles complex 1 subunit 1)
- ZNF148 (zinc finger protein 148)
- CREBZF (CREB/ATF bZIP transcription factor)
- NR0B2 (nuclear receptor subfamily 0 group B member 2)
- BICD2 (BICD cargo adaptor 2)
- NUP133 (nucleoporin 133)
- SGCB (sarcoglycan beta)
- BMP2K (BMP2 inducible kinase)
- COL8A1 (collagen type VIII alpha 1 chain)
- CASP2 (caspase 2)
- UFM1 (ubiquitin fold modifier 1)
- SDHB (succinate dehydrogenase complex iron sulfur subunit B)
- INTS3 (integrator complex subunit 3)
- ACSBG1 (acyl-CoA synthetase bubblegum family member 1)
- PGRMC1 (progesterone receptor membrane component 1)
- CCDC22 (CCC complex scaffolding subunit CCDC22)
- KDELR2 (KDEL endoplasmic reticulum protein retention receptor 2)
- CHRNG (cholinergic receptor nicotinic gamma subunit)
- DNAJC9 (DnaJ heat shock protein family (Hsp40) member C9)
- CCDC33 (coiled-coil domain containing 33)
- NPFFR1 (neuropeptide FF receptor 1)
- CCNF (cyclin F)
- UBE3B (ubiquitin protein ligase E3B)
- CLDN7 (claudin 7)
- ARPC4 (actin related protein 2/3 complex subunit 4)
- CFHR2 (complement factor H related 2)
- GFI1B (growth factor independent 1B transcriptional repressor)
- PRB1 (proline rich protein BstNI subfamily 1)
- NTRK2 (neurotrophic receptor tyrosine kinase 2)
- AMZ2 (archaelysin family metallopeptidase 2)
- EHMT1 (euchromatic histone lysine methyltransferase 1)
- DPT (dermatopontin)
- CHRNB1 (cholinergic receptor nicotinic beta 1 subunit)
- DOK4 (docking protein 4)
- DEPDC5 (DEP domain containing 5, GATOR1 subcomplex subunit)
- CALR (calreticulin)
- CDK19 (cyclin dependent kinase 19)
- DOCK6 (dedicator of cytokinesis 6)
- KRT84 (keratin 84)
- HADH (hydroxyacyl-CoA dehydrogenase)
- CREBBP (CREB binding lysine acetyltransferase)
- CLDN14 (claudin 14)
- DNAJC4 (DnaJ heat shock protein family (Hsp40) member C4)
- ARHGAP15 (Rho GTPase activating protein 15)
- ITPR3 (inositol 1,4,5-trisphosphate receptor type 3)
- COL6A1 (collagen type VI alpha 1 chain)
- HHEX (hematopoietically expressed homeobox)
- BLNK (B cell linker)
- CELSR3 (cadherin EGF LAG seven-pass G-type receptor 3)
- CASP1 (caspase 1)
- ABCF3 (ATP binding cassette subfamily F member 3)
- CORT (cortistatin)
- DNAH17 (dynein axonemal heavy chain 17)
- EGR1 (early growth response 1)
- FDFT1 (farnesyl-diphosphate farnesyltransferase 1)
- RNMT (RNA guanine-7 methyltransferase)
- ARPP19 (cAMP regulated phosphoprotein 19)
- HAT1 (histone acetyltransferase 1)
- GDI2 (GDP dissociation inhibitor 2)
- RAC2 (Rac family small GTPase 2)
